# CPD002 MCF7 24H-dibenzepine hydrochloride-10.0

Organism: Homo sapiens
Source: Enrichr library LINCS L1000 Chem Pert
Set type: genes differentially expressed after treatment with a drug or compound
Resource: https://clue.io/

Up-regulated or higher (66):
- AAGAB (alpha and gamma adaptin binding protein)
- AFF1 (ALF transcription elongation factor 1)
- ALOX5AP (arachidonate 5-lipoxygenase activating protein)
- APEH (acylaminoacyl-peptide hydrolase)
- ARHGEF18 (Rho/Rac guanine nucleotide exchange factor 18)
- ATP2C1 (ATPase secretory pathway Ca2+ transporting 1)
- CCND2 (cyclin D2)
- CDK10 (cyclin dependent kinase 10)
- CFAP68 (cilia and flagella associated protein 68)
- COPS7B (COP9 signalosome subunit 7B)
- COPS8 (COP9 signalosome subunit 8)
- CPSF4 (cleavage and polyadenylation specific factor 4)
- CUL5 (cullin 5)
- DDX28 (DEAD-box helicase 28)
- DTX2 (deltex E3 ubiquitin ligase 2)
- DYNLT3 (dynein light chain Tctex-type 3)
- FGF14 (fibroblast growth factor 14)
- HUNK (hormonally up-regulated Neu-associated kinase)
- HUS1 (HUS1 checkpoint clamp component)
- ID3 (inhibitor of DNA binding 3)
- ID4 (inhibitor of DNA binding 4)
- IFI44L (interferon induced protein 44 like)
- IGHMBP2 (immunoglobulin mu DNA binding protein 2)
- IL22RA1 (interleukin 22 receptor subunit alpha 1)
- IL6ST (interleukin 6 cytokine family signal transducer)
- IPO9 (importin 9)
- ITCH (itchy E3 ubiquitin protein ligase)
- ITIH4 (inter-alpha-trypsin inhibitor heavy chain 4)
- KCNMA1 (potassium calcium-activated channel subfamily M alpha 1)
- KDR (kinase insert domain receptor)
- KIAA0894
- LAPTM5 (lysosomal protein transmembrane 5)
- MAP2K3 (mitogen-activated protein kinase kinase 3)
- MPZL1 (myelin protein zero like 1)
- MRM1 (mitochondrial rRNA methyltransferase 1)
- MTHFD2 (methylenetetrahydrofolate dehydrogenase (NADP+ dependent) 2, methenyltetrahydrofolate cyclohydrolase)
- NOX1 (NADPH oxidase 1)
- PGAM1 (phosphoglycerate mutase 1)
- PHKA1 (phosphorylase kinase regulatory subunit alpha 1)
- PIGF (phosphatidylinositol glycan anchor biosynthesis class F)
- PIGH (phosphatidylinositol glycan anchor biosynthesis class H)
- PLSCR2 (phospholipid scramblase 2)
- PRDX3 (peroxiredoxin 3)
- PREPL (prolyl endopeptidase like)
- RNASEH2A (ribonuclease H2 subunit A)
- RPS6KB1 (ribosomal protein S6 kinase B1)
- RTN3 (reticulon 3)
- SHTN1 (shootin 1)
- SLC29A1 (solute carrier family 29 member 1 (Augustine blood group))
- SNX7 (sorting nexin 7)
- SYNRG (synergin gamma)
- TANC2 (tetratricopeptide repeat, ankyrin repeat and coiled-coil containing 2)
- TBC1D1 (TBC1 domain family member 1)
- TERF1 (telomeric repeat binding factor 1)
- TM9SF1 (transmembrane 9 superfamily member 1)
- TNFRSF25 (TNF receptor superfamily member 25)
- TRPM3 (transient receptor potential cation channel subfamily M member 3)
- UBR7 (ubiquitin protein ligase E3 component n-recognin 7)
- URI1 (URI1 prefoldin like chaperone)
- USP15 (ubiquitin specific peptidase 15)
- WASHC4 (WASH complex subunit 4)
- WSB1 (WD repeat and SOCS box containing 1)
- YIPF1 (Yip1 domain family member 1)
- ZCCHC24 (zinc finger CCHC-type containing 24)
- ZNF335 (zinc finger protein 335)
- ZNF821 (zinc finger protein 821)

Down-regulated or lower (40):
ABHD2, ACO2, ADAMTS12, ADCY2, AKR1C1, ALDH3B1, AP3S2, APOC4, ARL6IP4, ARPC4, ASGR2, ATXN3L, ATXN7L1, AURKA, BEND5, BRCA2, C6orf62, CA5BP1, CASP10, CBLB, CD84, CDKN2A, CHD3, CPS1, CPS1-IT1,
CRHR2, DNTTIP2, DUSP4, EDNRB, EHD1, ETHE1, HADHB, HS3ST3A1, HSPA1A, MLLT11, NOP14-AS1, PHKB, POLE2, RAB27A, SLC25A16
